# Captured Oculomotor Mortem Material GSE115130 1

Organism: Homo sapiens
Source: Enrichr library RNAseq Automatic GEO Signatures Human
Set type: genes differentially expressed between conditions of a GEO RNA-seq study

Up-regulated or higher (250):
ABTB3, ACKR1, ACTB, ADI1, ADRA1D, ADRA2A, AGT, AKR1C1, ALDH1A3, AMTN, ANGPTL4, ANXA11, AP1S2, ARG2, ARHGAP36, ARHGAP6, ARPC5, ARRDC4, ASAP1, ASAP2, ASPHD2, ATL1, ATP2C1, B2M, BEX5,
BMERB1, BOP1, C14orf132, C2orf72, CABYR, CACNA1G, CALD1, CAMK2D, CAPN5, CCDC152, CD59, CD63, CD99, CDH13, CDH6, CHAC1, CHRM2, CLDN1, CLGN, CLU, CPNE3, CPNE6, CPPED1, CREG2, CRISPLD2,
CRTAC1, CYP1B1, DAB1, DCC, DCLK1, DGKI, DMRT2, ECPAS, EHD3, EIF2B3, EIF5A, EMC3, ENOX2, EPHA4, EPHB1, FABP5, FAM107B, FAM13C, FAM171A1, FAM78B, FGF1, FGF16, FKBP5, FNBP1, FXYD5,
FXYD7, G3BP1, GABRA2, GABRB3, GARS1, GFRA1, GFRA2, GNA14, GNAO1, GNAQ, GOSR2, GPC5, GPX8, GRIN2A, GRIN2B, GTF2F1, HACD2, HEBP2, HMGB3, HOXA3, HOXA4, HOXA5, HOXA7, HOXB2, HOXB3,
HOXB5, HOXB7, HOXC4, HOXC6, HOXD3, HRH1, HSPB1, HTR2A, IGBP1, IGFBP5, IL6ST, ISL2, ITGB1, ITGB5, KCNJ12, KCNMB4, KCTD12, KCTD16, KPNA4, LDHA, LHX1, LIFR, LPIN1, MAP3K5, MAPRE2,
MCTP1, MGAT4A, MMADHC, MNX1, MPPE1, MSC, MSRA, MTPN, MYO9A, NCEH1, NLGN1, NLGN4X, NOS2, NQO1, NTM, NTNG1, NUDT4, NUPR1, OCIAD2, OPCML, OSBPL3, PAK2, PAPPA, PARD3, PCDH17,
PDE1C, PDP1, PEG10, PFKFB3, PHACTR1, PHB1, PHF20L1, PHYHIPL, PI4K2A, PLA2G15, PLS3, PLXDC1, POLE4, PPP1R3D, PPP2CA, PPP4R4, PRDX1, PREB, PRIMA1, PRKAR2B, PRNP, PRPH, PSMA4, PSMA5, PSMA7,
PSMB1, PSMD8, PTGER3, RAB3IP, RAP1GDS1, RBFOX1, RBM3, RCN1, RFTN1, RGS6, RIOK1, RND3, RNF150, RORA, RPF2, RPH3A, RPL17, RPS27A, RPS8, RSAD1, RTCA, SBNO1, SBSPON, SCARA3, SCN9A,
SCRG1, SDR16C5, SEL1L3, SEMA3A, SERTAD4BP, SH3BP5, SLC1A7, SLC66A2, SMC1A, SPA17, SPOCK1, SPOCK3, SPTBN1, SSX2IP, ST3GAL6, STK17B, SYNDIG1L, SYT4, SYT6, TACR1, TANC1, TAPT1, TARDBP, TBCB, TFB1M,
TFRC, TGFBI, THY1, TMEFF2, TMEM200C, TMOD1, TPM1, TRIB1, TSC22D3, TSLIG3A, TSPAN8, TSTD2, TXNIP, UBE4A, USP46, USP9X, UTP11, UTS2, VAV3, VCL, VGF, VLDLR, WARS1, YKT6, YWHAZ

Down-regulated or lower (249):
ABTB2, AC109486.1, ADCY2, ADCY9, ADCYAP1R1, ADPRHL1, AFAP1L2, AHCYL2, AK1, AMPH, ANKRD30BL, AP003419.11, ARHGAP12, ARHGEF16, ARL17B, ARL2, ATP1A3, ATP9B, B4GALT3, BTBD3, BTBD7, C1QL1, CACHD1, CALCOCO1, CALML4,
CARD9, CATSPER2, CBLN1, CCDC159, CCDC57, CCDC93, CDK2AP2, CDYL2, CELSR1, CENPV, CERK, CGN, CHGB, CHRNA2, CKB, CLEC2L, CLK1, CNTNAP4, COL6A1, COX7A1, CRYM, CTA-246H3.11, CTNNA1, CTXN2, CYP17A1,
CYP24A1, DACH1, DDX11, DGLUCY, DMD, DNAJA4, DNAJC27, DOK6, DPY19L2P1, DYNLT5, ECEL1, EFNB3, EGFEM1P, EN1, EN2, EPHA6, EPHA7, EPHA8, EPPK1, ESRRA, ESRRB, ETV1, EYA1, FABP6, FCHO1,
FHIT, FLT3, FNBP1L, FO538757.1, FXYD6, GABBR1, GABRA1, GABRB2, GAL3ST1, GALNTL6, GALT, GARNL3, GJD2, GOLGA2P7, GPR149, GPRASP3, GRB14, GRIN2C, GRM5, GTF2IP20, GULP1, GYS1, HAPLN4, HCN3, HCN4,
HDAC6, HDDC2, HELZ, HEPH, HERC2P2, HEXIM1, HRH2, HS6ST2, ID2, IFI6, IFRD1, IFT46, IGSF21, INPP5J, IRX2, IRX2-DT, IRX6, ISL1, KCNA4, KCND3, KCNJ16, KCNJ6, KCNK1, KCNQ3, KDM5D,
KIAA0930, KLC4, KRT18, L3MBTL3, LAMA5, LGALS3BP, LLNLF-187D8.1, LRRC38, LRRC52, LRRN3, LY6H, MEIS3, MGAT4C, MINDY4, MLXIPL, MMRN2, MPC1, MPV17, MSI2, MTCL2, MYO16, NANOS3, NINL, NPPC, NPY2R,
NR2F2, NSMAF, NXF1, OBSCN, OBSCN-AS1, OCA2, OXTR, P2RY1, PABIR1, PATJ, PBX4, PCDH9, PCK1, PDE1A, PHF10, PHOX2B, PIK3AP1, PLCXD2, PLXNC1, POLR1HASP, PPP1R1C, PRCD, PRKCD, PTPRN, PTPRN2,
PVALB, QKI, RAB3B, RALGAPA2, RAP1GAP2, RAPGEFL1, RASGEF1A, RBM6, RNFT1, ROBO2, RP11-707M1.1, RREB1, RSRP1, RTL9, RXRG, SCN2A, SCN7A, SEMA3D, SEMA4G, SEPTIN4, SERPINI1, SERTM2, SEZ6, SHD, SLC22A17,
SLC29A1, SLC29A2, SLC5A7, SLC5A8, SLIT1, SLITRK2, SNAPIN, SNED1, SPIRE2, SPTBN5, ST18, ST8SIA2, ST8SIA4, STAG1, STK24, STMN1, STUM, SYNE4, SYP, TH, TIMM21, TLL1, TMEM176A, TMEM176B, TMEM200A,
TOGARAM2, TP53INP2, TPM4, TPP1, TRA2A, TRIP10, TRPT1, TSEN54, TSPOAP1, TSTD1, TYRP1, UHRF2, UNC5C, UNC5D, USP13, USP51, VEGFA, VEPH1, VSTM2A, WDSUB1, WNT7B, XPR1, ZBTB7C, ZFHX4

Study: GSE115130
